Organism: Homo sapiens
Source: Enrichr library LINCS L1000 Chem Pert
Set type: genes differentially expressed after treatment with a drug or compound
Resource: https://clue.io/

Up-regulated or higher (11):
RGS2, HBB, FBLN1, NEFL, DUSP1, RHOB, IFITM1, AEBP1, AOX1, PMAIP1, MSRB2

Down-regulated or lower (18):
- OXTR (oxytocin receptor)
- MAOA (monoamine oxidase A)
- CPE (carboxypeptidase E)
- AKR1C2 (aldo-keto reductase family 1 member C2)
- NFIB (nuclear factor I B)
- TRIB3 (tribbles pseudokinase 3)
- BRD4 (bromodomain containing 4)
- DNAJB1 (DnaJ heat shock protein family (Hsp40) member B1)
- OLFM4 (olfactomedin 4)
- MAPKAPK5 (MAPK activated protein kinase 5)
- AKR1C1 (aldo-keto reductase family 1 member C1)
- SFN (stratifin)
- CDKN2C (cyclin dependent kinase inhibitor 2C)
- GATA3 (GATA binding protein 3)
- AKR1C3 (aldo-keto reductase family 1 member C3)
- FCGBP (Fc gamma binding protein)
- NIBAN1 (niban apoptosis regulator 1)
- ANPEP (alanyl aminopeptidase, membrane)

Gene set: LJP006 BT20 3H-mitoxantrone-1.11
